AZD-8055_LOX-IMVI
Homo sapiens, Harmonizome dataset Tahoe Therapeutics Tahoe 100M Perturbation Atlas

AZD-8055 perturbation in LOX-IMVI cell line (Tahoe Therapeutics)

Set type: drug perturbation
Association: gene-drug perturbation associations by differential expression of gene following drug perturbation
Measurement: gene expression by RNA-seq

Increased expression (100):
DTNA HDAC9 NPM1 LSAMP SLC2A3 HSPA8 EEF2 MCTP1 RPS2 TEAD1 HSP90AB1 EIF1 HIVEP2 ACTG1 EEF1A1 PBX3 PABPC1 SAMD4A ASAP1 TAF1D HMGA2 EIF3A EFNA5 SPAG9 NAP1L1
MARCHF4 KDM3A DGKI NUP58 PRKCE ZCCHC7 HOOK2 PPP1R15A IRS2 RPS18 EXT1 FNIP1 RUNX1 USP34 RASSF8 CMSS1 NAV3 RPL7 HNRNPA1 EPG5 RPL12 EIF3E BNIP3 CSTB ARFGEF3
GLS2 PPP6R3 DENR ITGA2 JMJD1C TRIM44 OGT NUFIP2 PPFIA1 CXCL8 OSBPL8 ADAM32 SMAP1 GPHN BACE2 APP RPLP0 PHF3 PLOD2 TSC22D2 RPS12 FMNL2 YBX3 EIF4B SLC25A26
RB1CC1 PCBP2 RPL26 P4HA1 GOLGA4 CAMK2D PTPRB ARHGAP32 ABL2 CORO1C KMT2C EIF4A1 SLC9A1 GIGYF2 NGLY1 ADTRP DNAJC5 CRIM1 GAN CREBRF TFRC ERO1A IPO7 ZC3H15 ITSN2

Decreased expression (100):
- VIM (vimentin)
- TMSB10 (thymosin beta 10)
- SLC8A1 (solute carrier family 8 member A1)
- GPC6 (glypican 6)
- AKAP12 (A-kinase anchoring protein 12)
- PLEKHA5 (pleckstrin homology domain containing A5)
- VCL (vinculin)
- PTMA (prothymosin alpha)
- ALCAM (activated leukocyte cell adhesion molecule)
- PDE4D (phosphodiesterase 4D)
- CDH13 (cadherin 13)
- HSP90B1 (heat shock protein 90 beta family member 1)
- AHNAK (AHNAK nucleoprotein)
- NALF1 (NALCN channel auxiliary factor 1)
- KIAA1549L (KIAA1549 like)
- HSP90AA1 (heat shock protein 90 alpha family class A member 1)
- NAV1 (neuron navigator 1)
- FN1 (fibronectin 1)
- GAPDH (glyceraldehyde-3-phosphate dehydrogenase)
- TPM4 (tropomyosin 4)
- MT2A (metallothionein 2A)
- PTCHD4 (patched domain containing 4)
- SAMD3 (sterile alpha motif domain containing 3)
- CALM1 (calmodulin 1)
- RTN4 (reticulon 4)
- SERPINE1 (serpin family E member 1)
- SMURF2 (SMAD specific E3 ubiquitin protein ligase 2)
- RBMS1 (RNA binding motif single stranded interacting protein 1)
- FNDC3B (fibronectin type III domain containing 3B)
- C2CD2 (C2 calcium dependent domain containing 2)
- ADAM19 (ADAM metallopeptidase domain 19)
- TNNC1 (troponin C1, slow skeletal and cardiac type)
- RIGI (RNA sensor RIG-I)
- RNF213 (ring finger protein 213)
- MAP4K4 (mitogen-activated protein kinase kinase kinase kinase 4)
- SASH1 (SAM and SH3 domain containing 1)
- HAS2 (hyaluronan synthase 2)
- NTM (neurotrimin)
- EGR1 (early growth response 1)
- BNC2 (basonuclin zinc finger protein 2)
- VEPH1 (ventricular zone expressed PH domain containing 1)
- CTSB (cathepsin B)
- RAD51B (RAD51 paralog B)
- DPYD (dihydropyrimidine dehydrogenase)
- BMPR2 (bone morphogenetic protein receptor type 2)
- TOP2A (DNA topoisomerase II alpha)
- ANXA2 (annexin A2)
- MARCKS (myristoylated alanine rich protein kinase C substrate)
- PHACTR1 (phosphatase and actin regulator 1)
- AGAP1 (ArfGAP with GTPase domain, ankyrin repeat and PH domain 1)
- FOXP1 (forkhead box P1)
- NLGN1 (neuroligin 1)
- YWHAZ (tyrosine 3-monooxygenase/tryptophan 5-monooxygenase activation protein zeta)
- PKM (pyruvate kinase M1/2)
- PTK2 (protein tyrosine kinase 2)
- PTPRG (protein tyrosine phosphatase receptor type G)
- CAVIN1 (caveolae associated protein 1)
- APBB2 (amyloid beta precursor protein binding family B member 2)
- ZNF804A (zinc finger protein 804A)
- ETV6 (ETS variant transcription factor 6)
- PTPRD (protein tyrosine phosphatase receptor type D)
- MAP1B (microtubule associated protein 1B)
- SCD (stearoyl-CoA desaturase)
- CHST11 (carbohydrate sulfotransferase 11)
- TXNRD1 (thioredoxin reductase 1)
- ACTR2 (actin related protein 2)
- TENM2 (teneurin transmembrane protein 2)
- ASPH (aspartate beta-hydroxylase)
- IFI16 (interferon gamma inducible protein 16)
- KCNMA1 (potassium calcium-activated channel subfamily M alpha 1)
- VCAN (versican)
- HSPA5 (heat shock protein family A (Hsp70) member 5)
- MKI67 (marker of proliferation Ki-67)
- NUCKS1 (nuclear casein kinase and cyclin dependent kinase substrate 1)
- NHSL1 (NHS like 1)
- NRP2 (neuropilin 2)
- PGK1 (phosphoglycerate kinase 1)
- RAI14 (retinoic acid induced 14)
- DIAPH3 (diaphanous related formin 3)
- LIMCH1 (LIM and calponin homology domains 1)
- GNAS (GNAS complex locus)
- BMAL2 (basic helix-loop-helix ARNT like 2)
- SMAD3 (SMAD family member 3)
- ARHGAP18 (Rho GTPase activating protein 18)
- LRRFIP1 (LRR binding FLII interacting protein 1)
- STAT1 (signal transducer and activator of transcription 1)
- CALD1 (caldesmon 1)
- ARPC2 (actin related protein 2/3 complex subunit 2)
- LPP (LIM domain containing preferred translocation partner in lipoma)
- RPS19 (ribosomal protein S19)
- ROBO1 (roundabout guidance receptor 1)
- MACF1 (microtubule actin crosslinking factor 1)
- CSMD3 (CUB and Sushi multiple domains 3)
- RPLP1 (ribosomal protein lateral stalk subunit P1)
- PRSS23 (serine protease 23)
- MAP4 (microtubule associated protein 4)
- KLF7 (KLF transcription factor 7)
- TANC2 (tetratricopeptide repeat, ankyrin repeat and coiled-coil containing 2)
- TPI1 (triosephosphate isomerase 1)
- TBC1D5 (TBC1 domain family member 5)
